# Cell-Autonomous Enhancement Secretory Il GSE132322 1

Organism: Mus musculus
Source: Enrichr library RNAseq Automatic GEO Signatures Mouse
Set type: genes differentially expressed between conditions of a GEO RNA-seq study

Up-regulated or higher (250):
1500009L16Rik, A930018M24Rik, Abca1, AC149090.1, Adcy5, Add3, Ago4, Ahcyl2, AI182371, Alcam, Alpk2, Angpt2, Angptl4, Ankrd34c, Ankrd6, Anks1b, Apc2, Arhgef4, Arid5b, Atxn1, Bace2, Bcar3, Bdh2, Bhlhe41, Brinp3,
CAAA01147332.1, Calcoco1, Camta1, Capn11, Cat, Cc2d2a, Ccn2, Ccnb1ip1, Cd274, Cdh10, Cdh22, Cdh26, Cdk5r1, Cecr2, Celf5, Celsr1, Cers1, Cers4, Ces1d, Cfap263, Cgn, Cma1, Cntn1, Cntn2, Col6a5,
Cpne7, Creb3l2, Crebrf, Cspg5, Csta2, Cthrc1, Cxcr4, D430019H16Rik, Dbpht2, Ddit4l, Dhx58, Dnaaf9, Dnah5, Dnah7b, Dnai4, Dock10, Dpp6, Dst, Dtx3l, Elavl3, Eml2, Eps8l1, Erich3, Espn, Esr1,
Fat3, Fbxo41, Fgd3, Fgd6, Flrt1, Fmo1, Fras1, Fshb, Fxyd6, Gab1, Gabra2, Gabrb2, Gbp7, Gbp9, Gm15710, Gm3375, Gm5828, Gm8355, Gm9797, Gng3, Gnrhr, Gramd4, Grik3, Gucy1b1, H2az2,
H4c16, Hecw1, Herc6, Hmgcs2, Hrh1, Hspa12a, Htr7, Icam5, Ifi204, Ifih1, Ifit1, Ifit3, Ifit3b, Ift122, Igkv4-53, Igkv8-19, Igsf9, Il6ra, Insyn2b, Irgm2, Jph3, Kalrn, Kcna5, Kcnip2, Kcnj9,
Kcnk2, Kcnn3, Kiss1r, Klhl41, Klhl5, L3mbtl3, Lgr5, Lgr6, Lhb, Lhfpl3, Lifr, Lmo7, Lpcat1, Lrp2, Lyz2, Mcpt4, Mical2, Mid1, Mllt6, Mmp25, Mns1, Mobp, Mog, Mpzl2, Mag,
Mtrnr2l7, Ndnf, Neurl1b, Nkx2-4, Notch2, Cnp, Nr3c2, Nrg1, Nrsn2, Nuak2, Oas1c, Oasl1, Oprl1, Pak5, Paqr7, Paqr8, Parm1, Parp14, Parp9, Pcdh17, Pcmtd2, Pcnt, Pgap1, Pik3ip1, Plcd4,
Plch1, Plp1, Plxnc1, Prex2, Mbp, Rax, Prrt2, Prss12, Ptpro, Ptprt, Rbm38, Rgs8, Rhobtb2, Ribc2, Rims1, Rnf125, Rnf213, Rpl31-ps9, Rps6ka5, Sbk3, Scn9a, Scube1, Sema3c, Serpine2, Sertad4b,
Sfrp5, Slamf1, Slc19a2, Slfn8, Snhg11, Snx30, Sorcs3, Sox2, Spag16, Spata13, Spock1, Sptb, Ssbp2, Sstr3, Ston2, Styk1, Syn2, Syne2, Tenm3, Tgfa, Tifa, Timeless, Tmcc3, Tmem140, Tmie,
Tmt1a, Tnfsf10, Tox, Trank1, Trim12c, Trim21, Trim34b, Trp53inp1, Tspan2, Ttc39d, Tub, Txnip, Ucma, Unc80, Usp18, Vangl2, Vsig10, Wdfy1, Wdr19, Wdr49, Wnt3, Ythdc2, Ywhaq-ps3, Zbbx, Zfp474

Down-regulated or lower (250):
Acbd3 Adm2 Akain1 Aldh18a1 Aldh1l2 Alg3 Alg5 Alkbh1 Amigo3 Amt Anapc5 Ano7 Apold1 Arcn1 Arf1 Arf4 Arfgap1 Arfgap3 Arfip2 Arl1 Armcx3 Armh4 Asns Atf4 B3gnt9
Bche Bet1l Bhlha15 Bysl Cbln4 Cdc16 Cdr2 Cgref1 Chac1 Chchd2l2 Chpf2 Chsy3 Ckap4 Clint1 Cmas Cog6 Col19a1 Colgalt1 Copa Copb1 Copb2 Cope Copg1 Copz2 Cpz
Ctdsp2-ps Cxcl14 Ddit3 Dennd3 Dap3 Dnajc25 Dusp1 Eef1b2 Efna1 Efs Eif2ak3 Entpd4 Entpd4b Fam114a1 Fam184b Fam8a1 Fam98a Fgf21 Fkbp11 Fkbp14 Fkbp9 Fos Foxn2 Gale Galk1
Galnt5 Gars1 Gbf1 Gdf15 Gfpt1 Gga2 Gm16867 Gm6166 Gm6645 Gmppa Gmppb Gnat2 Gnl3 Golga2 Golga3 Golga5 Golt1b Gorab Gorasp2 Gpr135 Gpr180 Gpx3 H4c17 Hdlbp Heatr5a
Hook1 Dap Ift20 Ift56 Ikbip Ina Ivns1abp Jpt2 Jtb Kctd11 Kdelr1 Kdelr2 Klhl35 Lcn2 Lman1 Lrrc1 Lrrc3b Lrrc59 Lysmd3 Maged2 Mageh1 Mmp23 Mogs Morc4 Mphosph6
Mrpl17 Mrps28 Mthfd2 Nans Napb Neto2 Arc Nrbf2 Nt5dc3 Nudcd2 Ost4 Ostc P3h4 Paqr9 Pdxdc1 Pex39 Pgghg Pgm3 Pick1 Plpp5 Pofut2 Polr3d Ppan Pprc1 Prlr
Prorsd1 Prrc1 Psat1 Pycr1 Pygm Rabif Rcn3 Rhbdl3 Rhd Rint1 Rpl34-ps1 Rps26-ps1 Cabp1 Sar1a Scfd1 Scn1b Scyl1 Sec13 Sec22b Sec23a Sec23ip Sec24a Sec24d Sec31a Sec61a1
Selenoi Selenos Serf2 Serp1 Shf Shmt2 Six5 Skic3 Slc16a1 Slc17a9 Slc26a2 Slc30a7 Slc35a2 Slc35c1 Slc35e1 Slc37a3 Slc38a10 Slc39a14 Slc39a7 Slc41a2 Slitrk6 Sntg2 Spryd3 Spty2d1 Sra1
Srm Srpra Ss18l2 Ssr1 Stt3a Stx5a Surf4 Tars1 Tbc1d20 Tbc1d23 Tbc1d8b Tbl2 Tbrg1 Tcea1-ps1 Tceal8 Tceal9 Timm10b Timm17b Timm23 Tmc6 Tmem132e Tmem167b Tmem214 Tmem263 Tmem97
Tnfrsf23 Trib3 Trim27 Trmt61a Trp53i13 Tsr1 Ttn Tubb6 Tvp23b Txndc5 Uap1 Uba5 Ufsp2 Unc5b Ung Urb2 Vkorc1 Xpot Yif1a Yipf5 Zfp354c Zfp451 Zfp566 Zfp9 Zmynd19

Study: GSE132322
